# CPC014 HEPG2 6H-b4313-10.0

Organism: Homo sapiens
Source: Enrichr library LINCS L1000 Chem Pert
Set type: genes differentially expressed after treatment with a drug or compound
Resource: https://clue.io/

Up-regulated or higher (57):
DICER1, ARHGAP6, ERAP1, HEMK1, GYG2, CDC42, OR7A5, HNF4G, LILRB3, CCL25, NFIB, CCND2, C5, DDX31, PODNL1, DSG2, PGGT1B, SEC61A2, H2BC4, RASA1, CD44, DMAC2, AMDHD2, TAF1A, CDC40,
RAD50, C11orf71, GJB3, PHGDH, KCND3, CEP104, MARS1, FOXC2, HSP90B1, HSPH1, CCDC59, MELK, ADH5, ODR4, CPNE6, LIMS1, NREP, BSPRY, CCDC81, BTBD3, LOXL1, TRAPPC3, SNTB2, ITCH, RPA3,
PTMA, PRCP, DSN1, COQ8A, PGRMC1, ESR1, UTP14A

Down-regulated or lower (33):
- ACTL7A (actin like 7A)
- AGK (acylglycerol kinase)
- ATRX (ATRX chromatin remodeler)
- BABAM2 (BRISC and BRCA1 A complex member 2)
- CACNA1I (calcium voltage-gated channel subunit alpha1 I)
- CAPG (capping actin protein, gelsolin like)
- CCDC85C (coiled-coil domain containing 85C)
- CD24 (CD24 molecule)
- CTNNA1 (catenin alpha 1)
- DNAH6 (dynein axonemal heavy chain 6)
- DUT (deoxyuridine triphosphatase)
- EFCAB11 (EF-hand calcium binding domain 11)
- ENDOU (endonuclease, poly(U) specific)
- EPAS1 (endothelial PAS domain protein 1)
- FAM182B (family with sequence similarity 182 member B)
- FCER2 (Fc epsilon receptor II)
- GDPD5 (glycerophosphodiester phosphodiesterase domain containing 5)
- HTR5A (5-hydroxytryptamine receptor 5A)
- ICAM3 (intercellular adhesion molecule 3)
- IQGAP1 (IQ motif containing GTPase activating protein 1)
- L1CAM (L1 cell adhesion molecule)
- LAMB4 (laminin subunit beta 4)
- MAPKBP1 (mitogen-activated protein kinase binding protein 1)
- NMT1 (N-myristoyltransferase 1)
- NUBP2 (NUBP iron-sulfur cluster assembly factor 2, cytosolic)
- OPRM1 (opioid receptor mu 1)
- OXA1L (OXA1L mitochondrial inner membrane insertase)
- PFKL (phosphofructokinase, liver type)
- PIGF (phosphatidylinositol glycan anchor biosynthesis class F)
- PRB1 (proline rich protein BstNI subfamily 1)
- SLC26A1 (solute carrier family 26 member 1)
- TBC1D31 (TBC1 domain family member 31)
- TMT1A (thiol methyltransferase 1A)
